CPC002 PC3 6H-wortmannin-10.0
Homo sapiens, Enrichr library LINCS L1000 Chem Pert

Set type: genes differentially expressed after treatment with a drug or compound
Resource: https://clue.io/

Up-regulated or higher (46):
- NOS3 (nitric oxide synthase 3)
- ADRA1A (adrenoceptor alpha 1A)
- APOBR (apolipoprotein B receptor)
- FRS2 (fibroblast growth factor receptor substrate 2)
- CCDC106 (coiled-coil domain containing 106)
- CFH (complement factor H)
- PPARG (peroxisome proliferator activated receptor gamma)
- ATF1 (activating transcription factor 1)
- NPHP4 (nephrocystin 4)
- CARMIL1 (capping protein regulator and myosin 1 linker 1)
- CRY2 (cryptochrome circadian regulator 2)
- RFNG (RFNG O-fucosylpeptide 3-beta-N-acetylglucosaminyltransferase)
- CLEC4A (C-type lectin domain family 4 member A)
- CA14 (carbonic anhydrase 14)
- DHRS12 (dehydrogenase/reductase 12)
- NOSIP (nitric oxide synthase interacting protein)
- ASCL3 (achaete-scute family bHLH transcription factor 3)
- HDAC6 (histone deacetylase 6)
- EHMT1 (euchromatic histone lysine methyltransferase 1)
- CAPN10 (calpain 10)
- COMMD4 (COMM domain containing 4)
- CCL5 (C-C motif chemokine ligand 5)
- JPT2 (Jupiter microtubule associated homolog 2)
- MAP2K5 (mitogen-activated protein kinase kinase 5)
- RELB (RELB proto-oncogene, NF-kB subunit)
- PTK2B (protein tyrosine kinase 2 beta)
- TP53 (tumor protein p53)
- CRIM1 (cysteine rich transmembrane BMP regulator 1)
- ESR1 (estrogen receptor 1)
- APOE (apolipoprotein E)
- GPC1 (glypican 1)
- CRTC3 (CREB regulated transcription coactivator 3)
- DLGAP4 (DLG associated protein 4)
- CEBPD (CCAAT enhancer binding protein delta)
- CORO1A (coronin 1A)
- NFATC3 (nuclear factor of activated T cells 3)
- HSD17B11 (hydroxysteroid 17-beta dehydrogenase 11)
- GATA2 (GATA binding protein 2)
- AURKA (aurora kinase A)
- INTS3 (integrator complex subunit 3)
- PROS1 (protein S)
- CA4 (carbonic anhydrase 4)
- ESD (esterase D)
- ARID5B (AT-rich interaction domain 5B)
- DHX9 (DExH-box helicase 9)
- GCLC (glutamate-cysteine ligase catalytic subunit)

Down-regulated or lower (27):
- NPM1 (nucleophosmin 1)
- CLPP (caseinolytic mitochondrial matrix peptidase proteolytic subunit)
- STAT5B (signal transducer and activator of transcription 5B)
- BMP15 (bone morphogenetic protein 15)
- PRKCI (protein kinase C iota)
- ARFIP1 (ARF interacting protein 1)
- BLTP2 (bridge-like lipid transfer protein family member 2)
- NRAS (NRAS proto-oncogene, GTPase)
- ZNF586 (zinc finger protein 586)
- LPGAT1 (lysophosphatidylglycerol acyltransferase 1)
- RPL39L (ribosomal protein L39 like)
- GABRE (gamma-aminobutyric acid type A receptor subunit epsilon)
- EPB41L1 (erythrocyte membrane protein band 4.1 like 1)
- OR10J1 (olfactory receptor family 10 subfamily J member 1)
- PLP1 (proteolipid protein 1)
- PPFIBP2 (PPFIB scaffold protein 2)
- HUS1 (HUS1 checkpoint clamp component)
- ADK (adenosine kinase)
- CYP2A7 (cytochrome P450 family 2 subfamily A member 7)
- HUNK (hormonally up-regulated Neu-associated kinase)
- TDRD3 (tudor domain containing 3)
- EED (embryonic ectoderm development)
- PLS3 (plastin 3)
- CRK (CRK proto-oncogene, adaptor protein)
- CDK10 (cyclin dependent kinase 10)
- DR1 (down-regulator of transcription 1)
- CTTN (cortactin)
